Screen: Cell-essential genes in LS513
Species: Homo sapiens
Database: BioGRID ORCS
Description: To identify gene hits at an FDR < 0.05, ORCS estimated FDRs for the CERES Avana dataset using customized gold-standard positive and negative sets of genes. The custom positive set included genes essential in at least 90% of cell lines in both the CERES Avana dataset (PMID:29083409) and the 10 lines included in Bertomeu et al. (PMID:29038160). The custom negative set included genes essential in zero cell lines from one of the two datasets and in <=10% of the other dataset.
Cells: LS513 (Cecum Cancer Cell Line)
Setup: Timecourse, 21 Days
Phenotype: cell proliferation
Library: Avana (CRISPRn, knockout, Cas9)
Format: Pool, negative selection
Genes scored: 17670
Analysis: CERES
Hit criterion: Score.2 (FDR) < 0.05
Study: Meyers RM (2017), PMID 29083409

Hits (1930):
TBC1D3C, EEF2, AIRIM, WDR82, PSMA6, PSMB3, SARS1, RNGTT, PSMA3, CDC123, DYNLRB1, RUVBL1, RAN, SNRPD1, COPB1, DONSON, SRSF2, SNRNP200, CDC45, TRMT112, TBC1D3H, MYC, RPS20, SNRPD2, KPNB1,
RPL11, LSM2, BUB3, POLR3A, RPL23, PRPF19, RRM1, PSMD7, PLK1, SNRPB, CDK1, PSMD14, EIF2S1, POLR2L, ATP6V0C, NCAPG, EIF2B3, MED30, RPL4, OSGEP, PDCD2, CDC5L, DBR1, YARS1, TARS1,
CHAF1B, SS18L2, RRM2, RACK1, PRELID1, DDX49, COPG1, DUT, MMS22L, RPL12, MASTL, NIP7, PDRG1, VPS25, SOD1, CENATAC, GINS2, DDB1, ORC6, TXNL4A, SF3B5, POLR2A, POLR3K, AARS1, BUD31,
RPS11, PSMB4, FAU, SPC24, TOP2A, SNRPF, YRDC, MAK16, RPL37, GINS1, RNPC3, POLR2I, PSMD3, XAB2, ATP6V1B2, POLR3H, CDC7, RPL27, LUC7L3, HAUS1, PDCD11, SMU1, DNAJC17, DDX56, POLR2B,
YARS2, POLR2J, ATP6V1A, SF3A2, SAP30BP, EIF4A1, PSMA1, PSMA5, POLR2D, SF3A1, INTS11, AFG2B, EIF3CL, CTCF, ETF1, GPN2, COPB2, UTP4, PCNA, SF3B3, RPA1, ECT2, CHMP2A, PHF5A, POLR1A,
CDC27, POLR1C, RPL10A, RPS24, CDC20, ALDOA, XPO1, CCT3, PAFAH1B1, RSL24D1, RPL24, DAD1, RFC3, CPSF1, CLNS1A, SAE1, EXOSC8, CNOT3, RPS29, FARSB, POLE2, MED11, RPP21, RPS3, LRR1,
TSR1, SRSF7, TAMM41, ZBTB11, WDR43, RPS12, POLD3, DHX8, ESPL1, NEDD1, SBDS, PELP1, SEC13, SRSF3, COPS6, SF1, NUDT21, POLR2C, MCM7, TRNT1, EIF3G, RPL8, RPLP2, LTO1, NOP16,
CDK7, WDR18, ZMAT2, WDR77, RPL9, UTP15, TINF2, DPAGT1, NOP9, TBCB, RPL18, RPL37A, CIAO3, RPL3, CHMP6, RABGGTA, SNRPA1, NUS1, TIMM10, GPN1, EXOSC6, NUP43, LONP1, ANKLE2, PRPF8,
TPX2, ATP1A1, DDX55, CENPN, SLC39A7, GUK1, CDCA8, PSMG4, UBTF, DHX37, PMPCB, CDIPT, USP5, TAF1C, GSPT1, RPS6, RPL19, ZNHIT2, PRPF31, RPL14, EIF3E, RPN2, PRC1, CSNK2B, KIF11,
MCM5, DCTN5, CIAO1, MARS2, LYRM4, EIF3A, ATP6V0B, MRPL21, RBM22, PSMA7, RPL27A, SNRNP25, NOL10, EIF3M, KARS1, NUP85, DHDDS, RPL13, RBM25, CDC16, NAA50, VCP, ECD, RPS15A, WEE1,
PPP1R10, XRCC6, DTYMK, DTL, RUVBL2, NCBP2, TRRAP, SSU72, RPS9, PFDN2, CYC1, UBL5, METTL16, GEMIN5, NDC80, TMED7, CENPW, POLR2E, YKT6, POP5, NIFK, MMS19, PRPF38B, U2AF1, COPA,
EIF3I, RAD9A, PSMD6, RCC1, EIF1AD, MDN1, TCP1, PSMB6, ARIH1, RBM14, HYPK, CDT1, MRPL33, TBCC, SUPT5H, PPWD1, RPS17, MARS1, CPSF4, PCBP2, NARS1, PFDN6, HAUS5, ACTR2, SDE2,
FOXD4, RPS13, PCF11, PRMT1, NOC3L, FMC1-LUC7L2, POLR2K, USP36, RBBP8, SNAPC1, CDC23, RRP12, PMPCA, RPP40, RABGGTB, SETD1A, HSPA9, ADSL, IMP4, HNRNPK, POLR3B, WDR55, CHD4, PSMA2, DYNC1H1,
RPLP0, CKAP5, ZNF574, MTBP, TRAPPC3, RPN1, SRBD1, NOP58, HSPE1, RPS19, ERH, CSTF1, SCAP, TOMM22, ATP6V1F, BUB1B, IARS2, MNAT1, MIS18A, SPC25, SYS1, PRIM1, SUPT6H, URB1, NOP14,
EXOSC3, RAE1, CWC22, POLR1E, PUF60, KIF18A, NACA, RBM39, FNTB, H2BC11, BCLAF1, WARS1, SNAPC5, TRAPPC8, NELFB, SF3B1, ACTL6A, TAF6, ZPR1, NCAPD3, KIF23, INTS9, VIRMA, EIF5, TRAPPC4,
CCNA2, MRPS11, BIRC5, RBM8A, DMAP1, TXN, NSF, WDR74, SEC61A1, SFPQ, MED8, MRPL12, CLTC, ANAPC11, TANGO6, TFRC, RPAP1, SRP54, GTF2E1, SMC4, NMD3, MVK, BRF2, RACGAP1, MAD2L2,
GTF2A2, ARCN1, ELP5, COPS8, DHPS, PSMA4, CENPK, PAK1IP1, RPL26, RPL31, GPS1, ARL2, H3C15, ILF3, MTOR, CPSF2, NFYC, NUP93, ANAPC2, DDX54, SBNO1, DDX10, VPS41, RFC2, HDAC3,
UFD1, CFAP298, NEDD8, ZMAT5, BMS1, PSMD4, PSMC5, COPS4, PLA2G10, RPS16, COASY, HNRNPC, TUBGCP5, SNRPE, PMF1, PPP1R2, AURKB, MCM2, EXOSC2, PSMC3, GRPEL1, USP7, NVL, RPS27A, ZNG1B,
EIF3D, TUBGCP2, SMC2, LSM7, SPOUT1, ISCU, JAZF1, RPS25, EARS2, WDR12, SF3B2, TRIAP1, TERF2, TAF5, MRPL53, SEH1L, PRMT5, CHERP, NCAPG2, ARMC7, CCT4, ELOB, NOP10, VMA22, MTREX,
KANSL3, CCND1, SUPT16H, NOP56, DHX33, COPS5, WNK1, PPP1R15B, GTPBP4, ATP2A2, PRPF6, PSMC6, FEN1, POLE, KRAS, IMP3, CDAN1, GGPS1, RPL32, RPS28, RPS8, TRAPPC1, NOP2, CENPA, TSG101,
TUBG1, ALG11, AHCY, BUD23, DCLRE1B, PGS1, GTF2B, MRPL39, SMG1, SNW1, KRR1, RPS18, SNU13, CDC37, NUP205, XRN2, RPL23A, EIF3H, KCMF1, INCENP, BOP1, SYF2, ROMO1, RPP30, ZNHIT3,
MRPL18, FCF1, CHEK1, PCBP1, UTP20, TONSL, RSL1D1, BYSL, SNRPC, TAF7, ELL, NAE1, EMC3, INTS3, TBL3, AP2S1, NCBP1, ALG2, PABPN1, SUPV3L1, ZNF830, CLP1, WDR75, NSMCE3, PFN1,
RIOK1, CTNNBL1, PI4KA, DCTN6, RARS2, ALG14, RPL17, RPS15, NAA15, COPE, SF3A3, PRPF38A, DENR, NDUFA11, PHB1, EIF2B2, EBNA1BP2, NCAPH2, FBXO5, EXOSC4, CDC6, EFTUD2, NELFA, RBM17, SAP18,
UBA2, RPA2, NDUFS5, RPE, UBR4, RPAIN, RPL5, TICAM2, NRBP1, SNAPC2, SNRPG, SENP6, NMT1, TRAPPC11, IK, THOC7, PAM16, MCM4, GCN1, EIF4E, PPP6C, VPS28, PELO, YJU2, NPAT,
LETM1, GEMIN6, PPA1, PAXBP1, PET117, RPL7, RNPS1, RAB10, TARDBP, PABPC1, DNAJC11, DDOST, MFAP1, GTF3A, GPN3, WBP11, HSPD1, EIF3F, HYOU1, ANAPC4, RPS3A, NOL9, SRP14, GMPPB, GRWD1,
CMTR1, SLC25A3, DHX15, LSG1, WDHD1, SASS6, SACM1L, PTPA, RFT1, ICE2, RAD21, MRPL4, MCMBP, MRPS23, CCT2, PPP1R8, BRF1, AURKA, DNM2, QARS1, CTPS1, POTEG, DYNC1I2, DDX18, CSE1L,
RBM19, TTI2, ATP5F1D, CDK6, HNRNPM, WDR7, TIMELESS, NUP133, EXOSC5, MED17, ISY1, PSMD2, TRAIP, MCM6, KIN, GAPDH, SSRP1, CARS1, RPA3, DDX42, FBL, METTL3, RPL7A, PPP2CA, MED22,
MRPS21, TAF8, WDR3, CSTF3, RABIF, ESF1, AFG3L2, CIAPIN1, PWP2, IPO7, RMP64, CDK2, RGPD6, VPS13D, UBE2M, BRIX1, TIMM13, SMARCE1, CHCHD1, RPS14, CAP1, POLR1H, LARS2, TUT1, GMPS,
MTPAP, PGD, NOC4L, CRCP, TEDC1, VHL, PAF1, MRPL43, PDAP1, PPAN, DDX41, RPS23, SRSF11, BRD4, ATF4, ZC3H8, CIAO2B, VARS1, FNTA, CCNH, EIF2B1, DDX24, PRELID3B, HSPA5, NSMCE1,
SF3B4, DDX23, TTC27, POLR1F, MLST8, FIP1L1, SGF29, GTF2A1, UBE2I, OR4F4, RPL38, BORA, ABCF1, RPSA, EIF6, VMA12, NOB1, NXF1, DDX51, THAP1, MRGBP, LSM12, TAF1D, HIRA, PHB2,
SRSF1, MRPL57, RRS1, RPL35, CDK9, NFS1, U2AF2, HEMK2, CACTIN, INTS1, SNRPB2, NRDE2, NUDC, ABCE1, DNAJC9, SIN3A, NDUFAB1, HAUS4, KAT8, PPP1R12A, RTTN, ZNF207, EPRS1, MIS18BP1, HSPA14,
CEP192, THOC3, ERCC2, SYMPK, MED1, DDX27, WDR46, POLG2, TMEM258, SHQ1, SNF8, CCDC86, ATP5F1B, SNAP23, GRB2, POLD1, RPTOR, NOL6, PSMD13, UROD, NCAPD2, GNL3, KTI12, EIF3B, HEATR1,
NAPA, ANKRD20A2P, TGS1, MRPL14, PKMYT1, EWSR1, SNRNP27, GINS3, SRP72, ACTR8, NDUFB6, NHP2, EEF1A1, TPT1, TICRR, REV3L, BCL2L1, SDHB, SMC3, CRLS1, DIDO1, IFITM3, GET1, TTI1, COG3,
GTF2H4, COPZ1, PRPF3, HNRNPU, AAMP, WDR5, PPP1R11, HINFP, MARK2, HARS1, IPO13, ZNF492, NDUFB8, MRPL49, SRFBP1, COX6C, SART1, MVD, RBBP6, RPLP1, THOC1, RPS5, CHAF1A, RPL34, POLR2G,
POLA2, KLF5, PPA2, MYBL2, SMN2, INTS5, RPL6, DDX21, KRTAP5-7, RAD51D, UTP18, CAPZB, MRPL35, CHCHD4, WDR24, DBF4, CCDC174, HARS2, OIP5, POLR1B, RAB6A, MAT2A, UPF2, TMED2, ATP6V1G1,
PSMD1, SNRNP70, SLU7, ANKRD49, TLN1, ATR, UPF1, CMPK1, SMG5, MED18, NOS1AP, MRPL38, MRPS34, PLRG1, ELAC2, ZC3H18, RPL18A, PMM2, GTF2E2, INS, PRPF40A, DARS1, METTL14, PTPN23, DDX11,
STRAP, UTP23, LSM8, TOMM40, COPS3, RNF40, PSMD12, PLK4, ISG20L2, RAD51, IARS1, NUCLEOLIN, CCT5, ATP6V1E1, WDR48, GEMIN4, MED26, HAUS6, MRPL15, RBBP4, RBBP5, MRPS24, ANAPC13, AHCTF1, SART3,
NAT10, NAA25, CINP, XPO5, RTCB, CHMP5, XRCC3, TCOF1, POP1, SNAPC3, RNMT, STX5, DOHH, MRPS10, NLE1, ZNF816-ZNF321P, POLR2F, ISCA2, SDHD, AFG2A, EIF5A, DDX46, MED6, MRPL41, HMGB1,
RPL41, RBM42, UBC, NPLOC4, MRPL32, PHF12, TRAPPC5, GFER, MRPL13, EMC7, KRI1, PCID2, LRPPRC, ORC1, BANF1, RPS2, PSMB2, NSA2, SNIP1, GJA3, MDM2, CHORDC1, TEN1, INTS4, IRS2,
GGTLC2, ANAPC5, TOP3A, EXOSC7, NDOR1, ACIN1, SNUPN, TNPO3, GINS4, GET3, VPS18, MSTO1, PPP2R1A, TKT, CRKL, AQP7, PALB2, COG7, NUBP1, AKIRIN2, SRRM1, DDX20, RAD17, MRPS6, MRPL16,
COA7, NUDT4, RRP1, NDUFB3, PES1, ACTB, MRTO4, SNRPD3, RPS21, SUGP1, RCOR1, ELP2, TIMM29, CCAR1, SUPT4H1, SPDL1, EMC1, KATNB1, PNKP, PKM, PSMC1, KRABD5, ACTR6, ELP6, ADAT2,
CRNKL1, SNAPC4, EIF4G1, SPATA31A6, MRPL45, EEF1B2, EIF4G2, SPCS3, PPP4C, TPR, ATP5ME, RANBP2, GBF1, GTF3C6, TOPBP1, ZNF559, SLC7A6OS, SCFD1, CPSF6, SRP68, RTRAF, LSM3, TMA16, WDR1, H2BC13,
RIOK2, NOTCH2NLA, RPL36, MRPL10, TUBGCP4, UBE2D3, RPL36AL, EXOC1, MRPS16, MRPL3, EXOC5, RBAK-RBAKDN, SLC7A5, UQCRH, RANGAP1, SRCAP, ALYREF, MRPS5, CFDP1, EFR3A, EP400, VRK1, HLA-C, RPS7, DPH3,
UMPS, SF3B6, SMARCB1, UCHL5, PREB, EIF1, RPP14, SAMD4B, YEATS4, TSEN54, AQR, SDHC, FARSA, FDXR, COX7C, KBTBD2, UBE2L3, PSME1, SOX9, UBA3, ELOA3BP, INTS6, SNRNP35, RPF1, ARID2,
HUS1, DDX47, NUP98, PSMG3, EXOSC10, KLC2, RUMY2, PSMG1, HJURP, U2SURP, PTPMT1, ESS2, CDX2, MAU2, YEATS2, NOC2L, TERF1, PFDN1, MRPS18B, MRPS14, NUTF2, AGAP6, INTS7, RBM48, POLR2H,
MRPL34, MAGOH, BAP1, HMGCS1, AP2M1, CDCA5, NUF2, SKP2, GEMIN7, ZCRB1, ACACA, PSMC2, DET1, PSMB1, DNM1L, LAMTOR2, KANSL2, PWP1, PNN, TSEN34, OSTC, LCMT1, DHODH, URB2, MED19,
RPF2, CTDP1, MED4, METAP2, DNAJA3, GLE1, FAM86B1, SOD2, STARD7, CCT6A, CEPT1, ZNG1C, USPL1, DOLK, TSEN2, CNIH4, RICTOR, FARS2, ELP3, NUP88, POLR3E, TFAM, SRRM2, UQCRC2, TIMM22,
POLD2, NPM1, IMPDH2, RRN3, ENO1, NDUFA2, URI1, PPARGC1B, PTCD3, URM1, RBM28, RIC1, GABPA, PPP1CA, NASP, NBPF3, STN1, COX11, CCNK, PSMG2, ATIC, SCD, CDK11A, SNRNP40, PRORP,
CEBPZ, GRHL2, NOM1, HNRNPL, CHMP7, GEMIN2, NDUFAF3, THOC5, PNPT1, CCT8, C19orf53, HYCC2, EIF4A3, DICER1, NUP62, GTF3C2, UBE2Z, KMT2D, ST20-MTHFS, CPSF3, NDUFA8, FNBP4, XRCC2, ATP5F1C, MBTPS1,
PDCD6, SEC61G, TUBB8, MCM3AP, TAF10, SLC25A26, CENPP, OR2T5, OPA1, CR1L, UBE2N, NAF1, NOPCHAP1, MAX, TELO2, NDUFAF8, TBCA, CENPE, ADNP, NDUFA6, TARS2, NFYB, ACO2, NPIPA1, KDM2A,
MRPL2, SERBP1, NKAPD1, NUBP2, CEP131, CUL2, MRPL19, NAA20, PPP2R3C, PIK3C3, ARPC3, UQCRFS1, CENPT, YPEL5, EPC2, TTC1, EEF1G, CTU2, TAF4, UTP11, UTP3, MOCS3, ZBTB17, MEX3A, AARS2,
USP8, MPHOSPH10, NDUFS8, COX17, SRF, PRAMEF17, HAUS8, UBR5, SATB2, H2AX, GARS1, SDAD1, ATL2, CHMP4B, ALG1L1P, VPS35, COQ5, VARS2, PPAT, GRSF1, CYCS, THG1L, NELFE, PTBP1, DSN1,
SARS2, RNASEH2C, KRT17, PRRC2A, YY1, SGO1, NHLRC2, ALG1, MRPS22, UBA52, TXNL4B, KCTD10, RAD51C, TRIT1, RRP15, DACH1, SURF6, HSD17B12, ZNF676, TUBE1, SON, METAP1, MRPL36, MRPL27, ZNF236,
QRSL1, PDPK1, ELP1, PHAX, MED9, TWNK, PPIL2, NOL12, MRPL55, RFC5, NUP155, CENPH, GSTT2B, DCTN2, KRTAP4-2, BANP, ATP5PB, DNAAF10, COQ4, ANAPC1, PAICS, SRSF10, CWF19L2, SLC35B1, GFM1,
TIPRL, TUBB, MRPS9, NUP214, GNL2, YJU2B, TYMS, TADA2B, WDR70, EXOC8, MANF, TBCD, ACTR5, DNAJC8, MED28, NDUFB4, CCDC59, FAM25G, BARD1, QRICH1, YBX1, POLR3F, DHX29, PPIL4, OGFOD1,
NRF1, GOSR2, ACLY, DR1, HSP90B1, EIF2B5, RBMXL1, ENSA, RPL15, ZNF407, OR11H1, MRPS25, USE1, OTOP1, ANAPC15, EIF4B, ATP6V1H, IPO11, TSFM, GTF3C5, INTS8, PARN, RCC1L, OR1E2, PPP1R7,
TAF1B, UBQLN4, TFIP11, TSC22D2, CDC73, NCAPH, H2BC14, MRPL40, RFFL, RPIA, CWC25, SKI, BRCA1, OST4, TTC4, SMC6, PPY, SKIC8, RPAP2, NUP160, MTRNR2L8, TBC1D3B, LRRC37A3, TIMM44, RPS27,
COX5A, EIF3L, TUSC3, CCND2, MSL1, NUFIP1, RPL28, RMI1, C8orf33, NOLC1, KNTC1, MYO1H, DHX36, COA6, MRPS12, NDUFA5, RSRC2, NFRKB, SREBF1, NDUFB7, PCYT1A, GTF3C1, FDPS, CDC40, MCM3,
RAB11A, PYROXD1, VMP1, CEP43, SNRNP48, TEDC2, CHMP3, NBAS, IFITM2, PARS2, DCTN3, TSLIG3B, EXOC3, ZNF253, LTV1, PSMD11, TNNT2, FTSJ3, NOL8, RRP7A, SLC39A5, COX15, TFB2M, COQ2, SRP19,
EFL1, HAUS3, PSMB5, MYBBP1A, UQCRC1, BDP1, SLC2A1, NUMA1, MED24, USP17L5, METTL17, ANKRD11, MYH9, NXT1, PGPEP1, SKA3, WDR26, PMVK, TAF2, EXOSC1, CHMP1A, STON1-GTF2A1L, PALM2AKAP2, CFD, DHFR,
MTG2, H2BC6, HNF1B, DHX16, TUBA1C, ZNF622, KNL1, EXOC2, UQCRB, BUD13, ATP5MF, H2BC3, ARMC6, COG4, TIMM23, SRRT, CCNL1, RNASEH2A, KDM8, MRPS18A, METTL1, AGAP5, UBAP1, BUB1, ZBTB35,
MRPL46, TIMCC, NAPG, SMNDC1, VPS51, ZFAND5, IGF1R, TPI1, CFAP20, SLC9B1, CEP152, SDHA, PDE4DIP, UPF3A, NUCB1, RPL7L1, NUP153, IQGAP1, PSD4, TSSK4, RPUSD4, RCL1, BRCA2, ILK, POT1,
ILF2, SAP130, CXXC1, IGSF3, MRPS27, RBX1, LPA, MCRS1, SLX9, BCAS2, SLAIN2, GART, H2AC12, HES1, CFL1, TSPYL5, SLC25A28, H2AZ1, LCE1C, PRPF4, PYM1, CYB5R4, NUP107, PPM1G, TP53RK,
LAMTOR4, DDX6, HMGA1, GNB1L, PSG8, SUGT1, TOMM20, FASN, NDUFB2, HAPLN2, COQ7, 729574, LINC03124, E4F1, GPR17, UFM1, COX10, DPPA5, SDHAF2, EDC4, PNO1, RHOQ, NUDCD3, MIEN1, SIGLEC14,
ATP5F1E, ARGFX, CRAMP1, RPL30, EMC4, PDZK1IP1, COPS2, FZR1, NFYA, TEFM, FURIN, AURKAIP1, GOLGA6A, CHTF8, TUBGCP3, GOLGA6L1, CPAMD8, MED29, DPY19L2, PTPN11, CBX1, UBFD1, C3orf38, ZNF414, TEX10,
STRIP1, TADA2A, NOL7, DPH1, VEZT, COP1, ATRIP, CCNB1, WDR25, ATP5MG, CFAP97, TTK, FLII, BCL9L, RAB7A, NAGLU, LARP1, ARGLU1, VPS39, RRAGA, SRPRB, PTK2, RPS19BP1, BCS1L, EEF2KMT,
FRG2C, ACTR10, FOXRED1, SLC4A7, AASDHPPT, C1QTNF4, PPME1, KRTAP4-7, MTCH2, SMG7, SULT1A1, ICE1, KAT5, RPRD1B, PC, THAP11, SPDYE2, SLMAP, ORAI3, STIL, SLBP, LENG8, NCOA4, SARNP, MRPS26,
ABHD11, COX5B, FRG2, WDR4, ABT1, TFAP4, FAM32A, SLC25A48, SMARCA5, PFDN4, PEX1, PDSS2, CHLSN, ATP5PF, MALSU1, UQCRQ, RGP1, CCDC9, ARF6, AK6, NDUFB9, MXRA7, TUBB4B, PPIA, SETD2,
RPL17-C18orf32, TRPM7, MRPS7, POLR3D, PIGB, CADM4, CLASRP, SEC63, WBP1, PRR22, TFDP1, PTRH1, PGAM1, GOLGA6L10, H2AC4, USP10, CNOT9, XRCC5, NDUFB10, NDUFS1, ACTR1A, GALP, VPS33A, PRDM10, GLRX5,
MRPS35, LCN10, MRPS18C, RTKN, WDR83, ZNHIT6, MEPCE, DPH6, CAMLG, GOLGA8R, GTF2H2C, HMGN2, MTERF3, SPTLC1, KIFC2, MRPL28, PSMC4, ATP6V1D, BCAR1, RNF20, E2F3, UNC45A, PTCD1, EIF2B4, VPS37C,
STAT5A, CNN2, GAR1, THEM5, HSPE1-MOB4, FANCF, FNDC10, SEPHS1, RPUSD3, SRP9, MGA, SYT15, ZMYND8, IYD, UQCR10, GDE1, SPCS2, MRE11, NAA35, SCO1, COG6, HCRTR1, MRPL50, TAF13, UXS1,
C1D, DDX1, RFWD3, MRPL51, GLMN, CUL1, KLF7, KLHL11, GATC, PPIE, UTP25, CDK4, LTBP3, DHX30, SEC16A, KRT10, STX4, H2BC4, COX4I1, FASTKD5, INO80, STIMATE-MUSTN1, ZNF138, GOLGA8K, BLTP2,
TM2D2, ZNF202, SOX10, H2BC15, ZNF133, SH3BGRL3, BLOC1S4, IPO9, UBE4B, ORC3, WDR33, ARID1A, PGBD2, MAD2L1, BRK1, CPNE7, POLRMT, ZBTB45, YAP1, SLC25A10, CENPS, SLC3A2, ZNF24, BICDL2, POLR3C,
NSMCE4A, WBP1L, ANKRD36, MED31, ACHE, TPTE, MIS12, MRPL1, INO80B, FITM1, CPD, PPM1E, GRAMD1A, PTAR1, ING3, TMED8, CNOT1, LARS1, ADSS2, SFSWAP, DIMT1, PSPC1, ZNF763, GET4, DDN,
KIF2C, PPP4R2, HOXD13, KRTAP21-1, CDCA3, TUBGCP6, CNOT2, TRIM49C, NOP53, PRAMEF6, MRPS31, TMEM82, SINHCAF, ERCC3, NDE1, TAPT1, RAF1, COX19, TMSB10, SRPRA, GAB2, MED10, USF2, MRPS28, VPS52,
BCL9, C17orf58, CPOX, ASH1L, SEC61B, KRTAP10-9, GTF2H1, TOE1, ANKRD17, RNF181, TRMT6, TIMM9, OR8A1, DRAP1, CHTOP, RREB1, CSPG4, TCF7L2, OR2T33, USP37, GSDMA, HOXA11, MICOS10, LEMD2, TPM4,
ESRRA, DUSP16, ZNF468, OR2T3, NDUFC1, ZW10, NDUFC2, NELFCD, RARS1, TADA3, WARS2, CEP295, ITGB7, H2AC20, NCOA6, SRXN1, PRKAR2A, ZNF692, TBP, FAAP20, EED, STRN, TOP1, DAZAP1, GRK2,
MRPL9, SUMO2, ZNF33B, MFN2, OGDH
